Organism: Mus musculus (genes given as human orthologs)
Source: ChEA3 benchmark signatures
Content: genes that go up after a single transcription factor is knocked out, knocked down or overexpressed (GEO study)

Genes (306):
ABCD2, ABHD17B, ABHD4, ACTR6, ADGRG2, ADGRG7, AGPAT5, AKAP10, ALDH1A1, ALDH6A1, AMMECR1, AMMECR1L, ANAPC16, ANKRD12, ANXA3, AP4M1, APLP2, ARF4, ARFIP1, ARL15, ARL6IP5, ARMCX3, ASNS, ASPA, ATF3,
ATG4A, ATOSA, ATP6V0D1, ATP6V1E1, ATP8B4, B4GALT6, BMPR1A, BOD1, BRMS1L, BSCL2, BST2, BTF3L4, BTG2, C1GALT1, CASP7, CAVIN2, CCDC122, CCDC125, CCDC25, CCNB1IP1, CCR2, CCRL2, CD68, CEP78, CGRRF1,
CHCHD1, CHCHD3, CLCA1, CLCA2, CLEC4D, CLNK, CLU, CNIH1, COMMD6, CPD, CST7, CTNNAL1, CTSG, CUL2, CXCL2, CXCR2, CYTIP, DENND4A, DNAJB11, DNAJC18, DNAJC25, DPY30, DUSP1, DYNC1LI1, DYRK3,
E2F5, EDRF1, EFCAB7, EIF2B1, EIF2B3, EMD, ERCC6L, ETAA1, EXOC3, F13A1, FBXO22, FCER1A, FKBP2, FOSB, GALNT7, GDA, GDAP2, GFER, GGCT, GID8, GK5, GMPR, GNA15, GNPNAT1, GPHRB,
GSAP, GSPT2, GSTM1, GSTP1, H2AC6, HARS1, HASPIN, HDAC3, HDC, HIBCH, HMCES, HMGXB4, HNMT, HP, HSCB, HSPA1B, IFI44L, IL1R1, ING5, IPO8, ISG20L2, JAM2, KCNJ13, KCNJ14, KIF1C,
KIFAP3, KLHL4, KMT2E, LAYN, LBP, LRRC40, LY6G5B, MAP9, MAPDA, MBOAT1, METTL18, METTL25, MICU2, MIR103A2, MIR302C, MIR32, MIR542, MIR99A, MIX23, MMRN1, MND1, MNS1, MPHOSPH6, MR1, MRPL36,
MRPS17, MRPS26, MRPS31, MS4A3, MSANTD4, MT1A, MT2A, MTMR9, MTRF1, MVB12B, MYL10, NAMPT, NARS2, NCKAP1, NCOA6, NDUFB2, NHLRC3, NIPSNAP3B, NOB1, NOM1, NT5DC2, NUP43, NUPR1, NUTF2, OMD,
P2RY13, P2RY14, PCNX4, PDLIM5, PDRG1, PGAP4, PHF12, PHKA1, PHOSPHO2, PITHD1, PLA2G4A, PLAAT3, PLCB4, PLK3, PLSCR2, PMS1, PNP, POLR1C, POLR3C, POLR3G, PPBP, PRDX4, PRKCA, PRKCH, PRKX,
PRPS2, PSMC3IP, PSMD10, PSME2, PSMG2, PSMG4, PTGER3, PVT1, RAB11FIP2, RAB24, RAB31, RAB44, RASGEF1B, RBFA, RBKS, RBM15, RBM34, RCHY1, RCOR3, REXO2, RHOJ, RILPL2, RNF170, RNY3, ROBO3,
RPL13A, RRAGB, RTCA, RUVBL1, S100A8, S100A9, SAMD12, SCARNA8, SELE, SELP, SGK3, SIMC1, SKIL, SLC16A4, SLC31A1, SLC35A5, SLC35F2, SMIM19, SMPDL3A, SNORA20, SNORA2C, SNORA3A, SNORA41, SNORA44, SNORA61,
SNORD118, SNORD14D, SNORD33, SNORD38A, SNORD49B, SNORD61, SNORD73A, SNORD73B, SNORD96A, SNRPF, SNUPN, SOAT1, SP140, SPP1, SPRED2, SPTLC1, SRFBP1, SRPRA, STARD7, STOM, STX8, SULT1A1, SURF4, TADA2B, TAF10,
TAF1A, TAF9B, TEK, TIMP2, TIRAP, TLK1, TMEM43, TNFAIP3, TNFRSF12A, TNFSF9, TRIM37, TRMT5, TRPC6, TSLIG1, TSPAN5, TUBGCP4, TXNDC17, UBA5, UBXN7, UTP14A, VLDLR, VTI1A, XIAP, XIST, XPA,
XRCC2, ZDHHC18, ZFAND1, ZFAND4, ZFP57, ZNF318

Experiment: KLF5 KO MOUSE GSE43806 CREEDSID GENE 1427 UP
